Set: KM-04644SC
Species: Homo sapiens
Database: Enrichr library LINCS L1000 Chem Pert Consensus Sigs
Set type: genes differentially expressed after treatment with a drug or compound
Resource: https://maayanlab.cloud/sigcom-lincs/#/Download

Up-regulated or higher (244):
CDH1, RNF167, MAT2A, ADGRF5, SERPINB3, SYCP2, MMP9, LY75, KDM5D, PTDSS1, F2RL1, TENT5A, CYTIP, ANGPT1, SEMA4C, WFDC1, FYB1, ACTA2, NCOR1, ABCG2, FGFR3, FXYD5, BRD4, EZR, INSR,
MCM3AP, HLA-DQA1, SLC5A6, XPO7, AQP1, NME4, COBL, RSRP1, AKAP13, POLR3E, NKG7, SYNGR3, AREG, NT5C2, RBPJ, TRHDE, TNFRSF21, CLIC3, UCP2, NCOA2, AKIRIN1, IGF2BP3, ADCY9, HPGD, TAPBP,
COL4A5, ANK3, LAMB1, EFCAB14, XPNPEP1, GUCY1A1, UXS1, CA2, COL4A6, SLC35D1, GYG1, TWSG1, FRZB, NR4A3, FKBP11, RAB4A, SLBP, AKAP9, ZNF512B, HTATIP2, MARCKS, PNMA1, THY1, SEC14L1, TFF1,
MAGEA3, VCL, PLXNC1, CDC25A, HSPA2, DHRS11, ZFP36L2, STOM, HSPG2, SPRR3, ELF4, LYRM2, ZBTB1, CST7, ALDH6A1, PSCA, THOC2, IRF4, ZDHHC7, CLCA4, PODXL, RUNX3, CPOX, TACC1, FHOD3,
RREB1, INHBB, MAGEA6, CHPT1, CLIC4, GNAS, LRRFIP1, DDX3Y, CLDN8, FDX1, TERF1, ENPP2, MPC1, ZC3HAV1, RGS1, GALC, PLPP3, CXCL13, ATP6V1D, KRT13, DMD, CTSW, SPOCK2, MAP3K5, BTG3,
NR2F2, EDNRA, COG7, SPINK5, IGFBP4, CCNA1, VPS28, UQCRH, THBD, JMJD6, TACSTD2, PHIP, PABPC4, PARM1, ATP6V0C, ADD3, MACO1, RAPGEF2, DNAJC2, RBM38, NSDHL, SPATS2L, CAPZB, YPEL5, BBOX1,
COX4I1, PEX6, SYTL2, NID2, RPS4Y1, CARM1, DNMT3B, ATP6AP1, ZNF185, PTGER4, ISCU, RFTN1, FAM50A, WIPI1, NPIPB3, ZMYND8, CD59, SLC47A1, TAGLN, PLXNA1, TMEM131L, OPN3, CYP4B1, PRDX6, KANK2,
USP36, ARHGAP25, ANGPT2, HIGD2A, USP9Y, TMPRSS11E, MRPS2, TENT5C, GPM6B, GNPTAB, TCIM, STUB1, SNTB2, SCUBE2, YTHDF1, FABP5, PDZD2, TDRD3, CSPP1, CETN2, MAGEA12, VTI1B, CRISP3, CDCA4, SRGN,
SCGB1A1, CREB3L2, ADGRG6, NELL2, TNNT2, MYL4, PAEP, PWP1, MSMB, BATF, FABP3, PEBP1, MAP7, ARHGEF18, A2M, RNF125, GREB1, RGCC, HOPX, CD48, POLR2I, MBOAT7, PIP5K1B, BCAS3, MTMR1,
DPY19L1, ARL6IP5, RBMS1, CUL1, IKZF1, CD200, ECPAS, ALDH5A1, CSAD, RRS1, IVNS1ABP, UBE2G2, RHCG, SLC6A14, SORL1, CAST, CCL5, EIF1AY, DENND1B

Down-regulated or lower (245):
SNRPG, TLR4, MT1F, DDIT4, SCRG1, MT1G, SLC7A1, DNAJB4, ABLIM1, TRIB3, TMEM100, NUDCD3, ADAMTS1, ADA, ALDH1A3, CST3, CFI, AGT, THBS2, EMP1, TMC5, SOX9, MINDY1, TRIM9, EIF5A,
CRIP1, KRT18, FADS2, REG1B, SCG5, LCN2, GPX1, NNMT, LYPD1, CLTC, REG3A, TMEM45A, GATM, CD36, MFAP5, SH3BP4, IGFBP6, SIRPA, DLGAP4, IRS2, LGALS1, SERPINA3, KANK1, MT1M, HDAC9,
CCL20, CTNNB1, ADIRF, IL17RB, ACSL5, CYB5A, AGAP1, CFD, DEFA5, KCTD12, DNAJC12, TCEAL9, RIN2, GPSM2, CSTA, CYBB, VCAN, ALDH1A1, DEK, RNF13, PLAAT3, PTP4A3, MME, MB, COMP,
TSPAN1, COL11A1, CLC, CRYAB, CYP1B1, MSN, SPOCK1, ASRGL1, MT1X, RAB25, HYOU1, CHMP4A, SERPINB2, SYBU, CDK6, C2, PSPH, TF, OLFM4, DACH1, EIF1AX, AP2M1, SLC12A2, FBLN2, NIT1,
SHTN1, DNM3, NIPSNAP2, FUT8, TBX3, SPINK1, C3AR1, RUBCNL, ACSL1, TSC22D1, ASNS, IRF8, CALR, AZGP1, PIR, KLK5, NQO1, INSIG1, ASPH, PENK, GSDME, SCYL3, FRY, ZDHHC6, ALB,
LGR5, PLEKHB1, DIXDC1, BANF1, LTBP3, HMGCS1, SYNM, PPP1R3C, PMP22, TNFSF10, CXCL5, TSPAN8, CHN2, KRT34, TOX3, UBE2D1, DOK5, DGKD, PLIN1, TMEM14A, SCD, COL9A3, TFF3, PTGIS, PLCB1,
HOXC10, SLC5A1, FA2H, ST18, COL1A2, GPM6A, RGL1, SCGB1D2, SCG2, SEC61G, TXNDC9, HERPUD1, IGFBP5, MANF, SLC3A2, TYMP, ZNF175, ELOVL5, KCNS3, CEBPB, PSMD2, TNFAIP6, IFRD2, IL1A, MT1E,
SCN3A, LYVE1, DLG1, PHGDH, MCTP1, MTMR11, TGFA, TGFBI, OLIG2, DYNC1LI2, MMP2, STK26, REG1A, KLK6, TRIM2, ANXA5, KCNE4, PRUNE2, APOB, KMO, G3BP1, AMIGO2, NUPR1, RNASE1, HNMT,
MTUS1, AKR1C3, RHOB, DAD1, ADIPOQ, PTPRN2, PYROXD1, SLC7A5, CAPZA2, BEX1, BIK, AKR1B1, DEFA6, P2RY14, CPB1, RFC4, PDIA4, KRT23, MANSC1, CFB, SLC7A11, CCR1, ROBO1, METTL5, TMSB15A,
GLRX, HSPB7, MGP, ANP32E, CD209, IFI30, PDGFRA, NDFIP1, INSIG2, SNX10, CCNG2, TBL1XR1, DMBT1, S100A2, POLR2H, PDZK1IP1, IFI6, UCHL1, FKBP1B, AKAP12
